# FTL

Organism: Homo sapiens
Source: Harmonizome dataset CM4AI KOLF21J CRISPRi Gene Perturbation Atlas
Set type: gene perturbation
Association: gene-gene perturbation associations by differential expression of gene A following perturbation of gene B
Measurement: gene expression by RNA-seq

ferritin, light polypeptide. This gene encodes the light subunit of the ferritin protein. Ferritin is the major intracellular iron storage protein in prokaryotes and eukaryotes. It is composed of 24 subunits of the heavy and light ferritin chains. Variation in ferritin subunit composition may affect the rates of iron uptake and release in different tissues. A major function of ferritin is the storage of iron in a soluble and nontoxic state. Defects in this light chain ferritin gene are associated with several neurodegenerative diseases and hyperferritinemia-cataract syndrome. This gene has multiple pseudogenes. [provided by RefSeq, Jul 2008] (NCBI Entrez Gene Database, 2512)

Increased expression (249):
PARP3, MLANA, UTS2B, DEFB124, FBXL22, PCDHA11, ATP2B3, HTR2B, GALNT15, RGCC, ARHGEF15, CD248, SPINK6, GH2, STAR, S100A2, GPD1, MEIS2, SPON2, RAMP3, CPLX1, PADI1, CCDC198, TMSB15C, NWD2,
MILR1, SLC35G6, PCDHB9, CYP4B1, SLC22A13, NPSR1, UGT1A8, NR1H4, MS4A4A, SLC26A9, ADGRE3, SLC46A2, CD79A, OCM2, TXNDC2, MUC6, TBX18, ACRBP, FGF9, GBP3, S100A1, KRT77, SPDYE11, CRIP1, SLC39A12,
OR51L1, RGPD3, HLA-DPA1, LRRC10B, PTGER4, OTUD6A, SERF1A, GPR26, TNFSF13, GABRA4, CAMK1G, GPR101, ANKRD42-DT, FAM220A, CYLC1, FCMR, MYL10, F5, UGT2A1, WDR93, PLB1, RASAL3, OR2L2, STX11, FRG2C,
NOTCH2NLB, SRARP, WDR97, DNAI7, VEGFD, CPHXL2, SMIM41, ANGPTL8, NECTIN4, GPX5, CREB3L3, KLRF1, APOBEC4, RS1, PRB1, SLC22A14, KLHL35, MS4A6E, GJA3, UPK3A, CRYAB, CD6, LILRA6, LIPJ, TMEM276-ZFTRAF1,
SCIMP, TPTE, IL4, IL6, C10orf67, ANXA13, DAO, VSX2, TUBA3D, SLC35D3, GOT1L1, LY96, DQX1, PRSS38, DAW1, UBQLNL, HIGD2B, CLDN34, CEBPE, GP5, EXTL1, RGS13, RGS11, TNR, A3GALT2,
NACA2, SERPINB4, ANKRD33, MAP1A, SYNE3, AQP6, CTXN2, ASTL, KLK6, KLK11, LRRK2, BCO1, CFAP61, AGAP2, FIBIN, CLEC4D, GSTA2, APOC4, MAGIX, SPHKAP, KLF1, CDHR5, DEFB107B, AMER3, CARNS1,
CD22, RTN4RL1, GOLGA8T, TRIM7, PSMA8, TTC36, TGM5, SLX1A, SDSL, GCNT3, CASR, EIF4E1B, FOXG1, KLK15, CHTF8, GALNT5, MRGPRX3, PSD2, CHIA, ENO3, AQP1, FUT6, GOLGA8R, RERGL, EPN3,
ASL, FAM133A, RHOV, TLN2, ZNF471, TEX261, IFT25, CIAO2B, XTBD1, ZCCHC4, LRRC66, SLC9A9, SSU72, LAMTOR2, CCDC85B, PPAT, CNIH4, PDCL, FER1L5, CD86, PCDHA13, SNAPC1, SWSAP1, SAMD8, CXCL3,
ZHX1, ITM2A, RTL8C, PTGR3, ID4, NEK10, GMPPA, H2BC8, MLLT11, ZFHX2, CYP2F1, DNAH8, NUCB1, DEFB134, OGFR, SLC25A5, BCAM, CLK2, GPER1, GOLGA6A, CCDC22, PRDM4, SRC, STARD4, QRICH1,
ANKRD9, ZFP41, AGBL5, AGAP6, RNF115, HYOU1, XDH, LIMK1, RLIG1, SSR2, ZNF430, NPIPB2, HIGD1A, PEX26, DNAH17, RNF114, NAGK, RAB5B, PLEKHG3, C5orf22, ESCO1, BLTP2, MIEN1, ZMAT5

Decreased expression (111):
RPS28, METTL24, BLOC1S3, SLC51A, WFDC10B, CYP2A13, PTGDR, COL20A1, TSSK6, LIPG, SVEP1, TNFRSF6B, FAM216B, FAM161B, KRTAP13-4, C11orf86, STAG1, AADACL3, HORMAD2, SLC35G2, PPP1R3C, IRF4, ATP5MGL, NLRP14, C1orf162,
PGLYRP1, TRPA1, ARHGEF37, INSM1, FTL, GPRC6A, CBLIF, CLDN14, APBB3, ACTA1, FAM43B, NPFFR1, ABTB1, CERS3, SYNM, CFAP44, PLEKHA2, KIFAP3, CACNA1F, TOB2, NDUFS7, SPG11, PLSCR3, SYT15B, PDE6G,
CELA2B, ABLIM3, ZFPM2, ZNF385C, SAMD14, CARMIL2, SLC14A1, BLTP3B, UBE2O, MBD5, TYW1, ABTB3, LOXL1, ALKBH6, PTH2R, CORIN, IFT70B, ANKRD23, NRG4, SCART1, REPIN1, IGFBPL1, VPS37C, CXCL5, HARS1,
RGN, NCBP3, H2AC21, VTI1A, PLS1, IL17RD, TRIM36, NFE2L2, SLMAP, NDUFA11, TMEFF1, TFRC, SVIP, ZMYM4, CPNE9, MTRFR, FAM47E, PPT1, TMEM45A, LRP5, ARMH4, TEX9, WDR72, ELAPOR2, NUDT19,
COQ3, ZBTB5, MYL9, CDC42EP1, AAMP, HMOX2, MAPKAPK2, TNS1, DBP, TXNRD1, MTMR2
